Organism: Homo sapiens
Source: Enrichr library SysMyo Muscle Gene Sets
Set type: genes differentially expressed in disease samples or models against controls
Resource: http://sys-myo.rhcloud.com/

Up-regulated or higher (67):
ACTG1 ACTN1 AHSA2P ANXA1 APOC1 ARHGEF2 ARPC1B ATP1B3 BGN C14orf132 CASQ2 CD99 CFHR1 CKAP4 CLIC4 CNOT1 COL1A2 COL5A2 COL6A1 CTDSPL CXCL12 DBN1 DCLK1 EZRMYH8 FYN
GPC3 GPNMB GUSB HLA-DPB1 HSPG2 HTRA1 IFFO1 LAPTM5 LGALS3 LIPA LRRC17 LUM MAGED1 MEG3 MRC2 MXRA5 MYH3 MYL6B MYOF NDN NNMT OLFML2A PCOLCE PRCP PXDN
REEP1 RRBP1 RUNX1 S100A4 SERPINE2 SGSH SPARC SRPX SYNE2 TMEM158 TRO TSPO TUBA1B TUBB2A VCAN VIM WWTR1

Gene list: MGS58 Human quad DMD v ctl PMID 12415109
Study: PMID:12415109
